Set: BRD-A19500257_geldanamycin_SKBR3_24_h_0.04_um
Species: Homo sapiens
Database: Harmonizome dataset LINCS L1000 CMAP Signatures of Differentially Expressed Genes for Small Molecules
Set type: small molecule perturbation
Association: gene-small molecule associations by differential expression of gene following small molecule perturbation
Measurement: gene expression by L1000 assay

Increased expression (103):
- DSP (desmoplakin)
- EIF2S3 (eukaryotic translation initiation factor 2 subunit gamma)
- ZNF91 (zinc finger protein 91)
- DDAH1 (dimethylarginine dimethylaminohydrolase 1)
- ACSM3 (acyl-CoA synthetase medium chain family member 3)
- GOLM1 (golgi membrane protein 1)
- NPRL2 (NPR2 like, GATOR1 complex subunit)
- HSP90AA1 (heat shock protein 90 alpha family class A member 1)
- RELN (reelin)
- OLFML3 (olfactomedin like 3)
- ITM2C (integral membrane protein 2C)
- FZD2 (frizzled class receptor 2)
- XIST (X inactive specific transcript)
- SLC5A3 (solute carrier family 5 member 3)
- HMGCS2 (3-hydroxy-3-methylglutaryl-CoA synthase 2)
- FAM13A (family with sequence similarity 13 member A)
- LY6E (lymphocyte antigen 6 family member E)
- SLC26A2 (solute carrier family 26 member 2)
- PRUNE2 (prune homolog 2 with BCH domain)
- HSPA1A (heat shock protein family A (Hsp70) member 1A)
- OSBPL9 (oxysterol binding protein like 9)
- CRYZ (crystallin zeta)
- SLC35A3 (solute carrier family 35 member A3)
- HSPA8 (heat shock protein family A (Hsp70) member 8)
- XBP1 (X-box binding protein 1)
- CCDC28A (coiled-coil domain containing 28A)
- MB (myoglobin)
- KIZ (kizuna centrosomal protein)
- KRT19 (keratin 19)
- PLAGL1 (PLAG1 like zinc finger 1)
- DNAJB1 (DnaJ heat shock protein family (Hsp40) member B1)
- RCN1 (reticulocalbin 1)
- ADCY9 (adenylate cyclase 9)
- TTN (titin)
- QPRT (quinolinate phosphoribosyltransferase)
- PDCD4 (programmed cell death 4)
- TWF1 (twinfilin actin binding protein 1)
- FNBP1 (formin binding protein 1)
- CCNG1 (cyclin G1)
- ELF5 (E74 like ETS transcription factor 5)
- PROM1 (prominin 1)
- TBC1D8 (TBC1 domain family member 8)
- REEP1 (receptor accessory protein 1)
- TOMM34 (translocase of outer mitochondrial membrane 34)
- EGF (epidermal growth factor)
- H2BC5 (H2B clustered histone 5)
- ZNF451 (zinc finger protein 451)
- OGDHL (oxoglutarate dehydrogenase L)
- GOLGB1 (golgin B1)
- FXR1 (FMR1 autosomal homolog 1)
- BEX3 (brain expressed X-linked 3)
- ANKS1A (ankyrin repeat and sterile alpha motif domain containing 1A)
- PLCB4 (phospholipase C beta 4)
- CIAO3 (cytosolic iron-sulfur assembly component 3)
- HSPH1 (heat shock protein family H (Hsp110) member 1)
- PPP1R3C (protein phosphatase 1 regulatory subunit 3C)
- MYO6 (myosin VI)
- GLUL (glutamate-ammonia ligase)
- MYL1 (myosin light chain 1)
- CAPN6 (calpain 6)
- H2AC6 (H2A clustered histone 6)
- PCSK6 (proprotein convertase subtilisin/kexin type 6)
- DAB2 (DAB adaptor protein 2)
- GUCY1A1 (guanylate cyclase 1 soluble subunit alpha 1)
- AUTS2 (activator of transcription and developmental regulator AUTS2)
- C6orf62 (chromosome 6 open reading frame 62)
- KRT13 (keratin 13)
- ARHGAP29 (Rho GTPase activating protein 29)
- SEL1L (SEL1L adaptor subunit of SYVN1 ubiquitin ligase)
- NEB (nebulin)
- IL6ST (interleukin 6 cytokine family signal transducer)
- HSP90AB1 (heat shock protein 90 alpha family class B member 1)
- ZBTB18 (zinc finger and BTB domain containing 18)
- AKAP9 (A-kinase anchoring protein 9)
- MAGEA6 (MAGE family member A6)
- CLDN10 (claudin 10)
- CA12 (carbonic anhydrase 12)
- MAGEA3 (MAGE family member A3)
- MATN2 (matrilin 2)
- PTGER4 (prostaglandin E receptor 4)
- LAMB1 (laminin subunit beta 1)
- FGFR2 (fibroblast growth factor receptor 2)
- KRT18 (keratin 18)
- JMJD6 (jumonji domain containing 6, arginine demethylase and lysine hydroxylase)
- N4BP2L1 (NEDD4 binding protein 2 like 1)
- MFAP5 (microfibril associated protein 5)
- 1060P11.3
- ANO1 (anoctamin 1)
- GRAMD2B (GRAM domain containing 2B)
- CLEC11A (C-type lectin domain containing 11A)
- HSP90B1 (heat shock protein 90 beta family member 1)
- TPBG (trophoblast glycoprotein)
- TOM1L1 (target of myb1 like 1 membrane trafficking protein)
- HSPD1 (heat shock protein family D (Hsp60) member 1)
- FOXD1 (forkhead box D1)
- PODXL (podocalyxin like)
- EIF4B (eukaryotic translation initiation factor 4B)
- TOB1 (transducer of ERBB2, 1)
- BAG3 (BAG cochaperone 3)
- MPPED2 (metallophosphoesterase domain containing 2)
- HSPA6 (heat shock protein family A (Hsp70) member 6)
- PVALB (parvalbumin)
- ARFIP2 (ARF interacting protein 2)

Decreased expression (142):
ABCB6, ABCC3, ADIPOQ, AEBP1, AKR1B10, ALDH1A1, ALDH2, AMDHD2, ANXA5, ATF3, C1orf116, CCL19, CCL2, CD320, CD36, CD58, CDC25A, CDC45, CDH2, CDK2, CENPU, CHI3L1, CHST2, CILP, CLU,
COL1A1, COL5A2, COMP, CSRP1, CSTA, CXCL8, CYB5A, DAD1, DCK, DDX3Y, DHFR, DHRS2, DTL, E2F2, EGR2, EIF4EBP1, EMP1, ENC1, EZH2, F3, FABP4, FABP5, FABP7, FKBP11, FOSB,
FOXG1, FPR1, GJA1, GPM6A, GPRC5A, GPX3, HBB, HLA-DQA1, HLA-DQB1, HOPX, HTRA1, ID1, ID2, ID3, ID4, IER3, IFRD2, IKBKE, INHBA, INHBB, JAG1, KLF4, KRT6A, KRT6B, KYNU,
LMCD1, LMO3, LRP10, MARCKSL1, MCM4, MMD, MRPS16, MT1X, MYBL2, MYH11, NFKBIA, NNMT, NQO1, NRN1, PAFAH1B3, PCNA, PEA15, PGAM1, PI3, PMEPA1, PNMA1, PNP, POLE2, POLR3K, POP5,
PRDX1, PRKCD, PRSS2, PRSS3, PTGDS, PYCR1, RBP4, REG1A, RELB, RGS13, RNASE1, RPS4Y1, RRM2, S100A2, S100A7, SCARB1, SCD, SERPINA1, SERPINE1, SERPINE2, SFN, SFRP4, SLC16A1, SLC1A4, SLC5A6,
SLC7A11, SOX9, SPP1, SRM, TACSTD2, TAGLN, TCF4, TLR4, TM4SF1, TMSB15A, TNFRSF12A, TSPAN8, TUBA4A, TUBB4B, UBR7, ZFP36L2, ZWINT
